Organism: Mus musculus
Source: LncRNA2Target, expression changes after lncRNA knockdown or overexpression

Genes that go up (9):
BC017158 Mmrn2 Myh8 Tex19.2 Edn1 Krt16 Lbx2 Aars2 Pglyrp1

Genes that go down (11):
Ap1s3 Dip2c Gpd2 Gtf2a2 Kars1 Lin28b Phf21a Sertad4 Slc6a15 Tmem167 Zfp948

Experiment: linc1412 experiment 100
